Organism: Homo sapiens
Source: Harmonizome dataset LINCS L1000 CMAP Signatures of Differentially Expressed Genes for Small Molecules
Set type: small molecule perturbation
Association: gene-small molecule associations by differential expression of gene following small molecule perturbation
Measurement: gene expression by L1000 assay

Increased expression (34):
- 1060P11.3
- APPBP2 (amyloid beta precursor protein binding protein 2)
- ASNS (asparagine synthetase (glutamine-hydrolyzing))
- ASS1 (argininosuccinate synthase 1)
- BMP6 (bone morphogenetic protein 6)
- CELF2 (CUGBP Elav-like family member 2)
- CRYAB (crystallin alpha B)
- DDIT3 (DNA damage inducible transcript 3)
- DDIT4 (DNA damage inducible transcript 4)
- DEPP1 (DEPP autophagy regulator 1)
- DKK3 (dickkopf Wnt signaling pathway inhibitor 3)
- DLK1 (delta like non-canonical Notch ligand 1)
- FHL1 (four and a half LIM domains 1)
- GSTT1 (glutathione S-transferase theta 1)
- HMGN4 (high mobility group nucleosomal binding domain 4)
- IGHM (immunoglobulin heavy constant mu)
- IGL (immunoglobulin lambda locus)
- ITGA4 (integrin subunit alpha 4)
- KRT23 (keratin 23)
- NEAT1 (nuclear paraspeckle assembly transcript 1)
- NR3C1 (nuclear receptor subfamily 3 group C member 1)
- RHOQ (ras homolog family member Q)
- ROBO1 (roundabout guidance receptor 1)
- RRAGD (Ras related GTP binding D)
- SERPINE2 (serpin family E member 2)
- SPARC (secreted protein acidic and cysteine rich)
- TOX3 (TOX high mobility group box family member 3)
- TPD52 (tumor protein D52)
- TSC22D3 (TSC22 domain family member 3)
- TSPAN8 (tetraspanin 8)
- VIM (vimentin)
- WARS1 (tryptophanyl-tRNA synthetase 1)
- WSB1 (WD repeat and SOCS box containing 1)
- YBX3 (Y-box binding protein 3)

Decreased expression (29):
- ABHD2 (abhydrolase domain containing 2, acylglycerol lipase)
- AGR2 (anterior gradient 2, protein disulphide isomerase family member)
- ALDH3A1 (aldehyde dehydrogenase 3 family member A1)
- APOD (apolipoprotein D)
- C6orf62 (chromosome 6 open reading frame 62)
- CA12 (carbonic anhydrase 12)
- CADM1 (cell adhesion molecule 1)
- CCN1 (cellular communication network factor 1)
- CD44 (CD44 molecule (IN blood group))
- CD74 (CD74 molecule)
- CRK (CRK proto-oncogene, adaptor protein)
- EIF4B (eukaryotic translation initiation factor 4B)
- EMX2 (empty spiracles homeobox 2)
- FABP5 (fatty acid binding protein 5)
- FASTKD5 (FASTK mitochondrial RNA regulator 5)
- GLIPR1 (GLI pathogenesis related 1)
- IGF1 (insulin like growth factor 1)
- KYNU (kynureninase)
- LBH (LBH regulator of Wnt signaling pathway)
- PAWR (pro-apoptotic WT1 regulator)
- PDLIM5 (PDZ and LIM domain 5)
- PODXL (podocalyxin like)
- PPP3CA (protein phosphatase 3 catalytic subunit alpha)
- RGCC (regulator of cell cycle)
- RHOBTB3 (Rho related BTB domain containing 3)
- SFRP4 (secreted frizzled related protein 4)
- TCN1 (transcobalamin 1)
- TUBB6 (tubulin beta 6 class V)
- YWHAE (tyrosine 3-monooxygenase/tryptophan 5-monooxygenase activation protein epsilon)

Gene list: BRD-K61981833_-666_MCF7_6.0_h_10.0_um
